Organism: Homo sapiens
Source: CM4AI KOLF21J CRISPRi Gene Perturbation Atlas, Harmonizome

Up-regulated genes (311):
A1CF AATF ABCA4 ACAD9 ACVR1C ALDOB AMER2 ANKRD36C ANXA8 AOC1 APOB ARHGAP20 ARHGDIA ASPSCR1 ATP6V0A1 ATP6V0D1 AVPR1A AVPR2 B3GNT8 BLTP2 C10orf67 C18orf63 C1orf141 C1QA C2orf80
C4orf33 C5orf58 CAGE1 CANT1 CATSPERH CCER2 CD226 CD6 CD8A CDHR5 CDK20 CEBPA CEL CEP170 CFAP299 CH25H CHADL CKM CLCA1 CLDN2 COA6 CPED1 CREB3L3 CRYGB CRYGN
CSMD3 CSNK2A2IP CUL4B CX3CR1 CXorf49C CXorf58 CYSLTR1 DBH DBX2 DCAF4L1 DCT DEFB134 DEPDC1B DES DLL4 DMRT1 DNAJC22 DPPA4 DRD3 DSG3 DUSP29 DYNLT4 EBF2 EBI3 EDN3
EEFSEC EIF5A ELOVL3 ENTPD2 ETS1 EZHIP F2 F2RL3 FAM181B FAM187B FAM228A FBXO2 FCGBP FGL1 FIBIN FNDC9 FOXA2 FOXE3 FPR1 FPR3 GALR3 GCOM1 GFI1B GFRA3 GGTA1
GHRH GPAT2 GPR19 GPR32 GPR68 GPR82 GPR83 GPRC5B GRAP GRP GSG1 GSTT2 GTF2H1 GTF2IRD2B H3-5 H4C14 HAAO HAS1 HBA2 HBD HBM HCRT HECW2 HK3 HKDC1
HNF1B HSF4 IFIH1 IL12B IL40 IL5 IL7 INKA1 IRAK1 IRF8 IRX1 ITGA10 ITGB2 ITGB7 KCNE1 KCNK16 KCTD21 KLF14 KLHL17 KLK11 LAMTOR5 LCN12 LDHC LHX1 LILRA4
LMNTD1 LMNTD2 LOC124905976 LOC728743 LRG1 LRR1 LRRC15 LRRC19 LRRC37A3 LRRC43 LSG1 MAFA MAMLD1 MAP10 MATCAP2 MCRIP1 MEI1 MESP1 METTL22 MICALL2 MID2 MLST8 MOB3C MORC1 MS4A12
MS4A13 MUC13 MUC20 MUCL1 MYH6 MYOM3 NAPSA NCCRP1 NCMAP NEK11 NELL1 NFXL1 NIPAL4 NOTCH4 NPBWR1 NPPA NRN1 NUP43 OPTC OR11G2 OR2A1 OR51I2 OR6J1 OR8D4 OSER1
OTOP3 OVOL1 OXT PABPC1L PABPC1L2A PADI1 PAX3 PCBP1 PCDHGB3 PDCL2 PENK PGBDF PIGZ PIP PLEKHJ1 PLET1 PLG PODN PODNL1 POLR2C POLR3H POM121 PPCS PRB2 PRH2
PROZ PRSS21 PSORS1C2 PTGIR PTGS1 PTPN20 RAB3D RAPSN RAX RCC1L RFPL1 RFTN2 RGS11 RNF128 RPS16 RSPH10B RTP4 RXFP1 S100G SALL3 SAMD11 SCUBE1 SDR42E2 SDSL SERPINA10
SERPINE1 SFXN2 SGCG SIGLEC16 SLA2 SLC22A16 SLC25A44 SLC26A7 SLC28A1 SLC35G5 SLC39A5 SLC6A19 SLC9A6 SORD SOST SP7 SPCS1 SPON1 SRPRA SRSF2 SRSF7 SRXN1 STK32C SULT2A1 SUPT20HL1
SYT15 TAF9B TBC1D28 TBC1D3L TBX1 TEX13D TEX53 TIMD4 TMED7 TMEM156 TMEM271 TMIGD3 TNFSF18 TRIP6 TRPV5 TSHZ1 TSSK6 TTLL12 TUBA1B TUBGCP6 UPB1 USP26 VCX3B VMO1 WNT4
XCL1 YPEL5 ZAR1L ZBTB33 ZBTB42 ZFPM1 ZMAT5 ZNF441 ZNF648 ZNF703 ZNF98

Silenced gene: SLC16A11
